# propoxycaine-3583

Organism: Homo sapiens
Source: Harmonizome dataset CMAP Signatures of Differentially Expressed Genes for Small Molecules
Set type: small molecule perturbation
Association: gene-small molecule associations by differential expression of gene following small molecule perturbation
Measurement: gene expression by microarray

Increased expression (99):
- AAK1 (AP2 associated kinase 1)
- ALOXE3 (arachidonate epidermal lipoxygenase 3)
- APOM (apolipoprotein M)
- AQP1 (aquaporin 1 (Colton blood group))
- BAZ2A (bromodomain adjacent to zinc finger domain 2A)
- BCL3 (BCL3 transcription coactivator)
- BEST1 (bestrophin 1)
- BRS3 (bombesin receptor subtype 3)
- CACNA1I (calcium voltage-gated channel subunit alpha1 I)
- CACNG1 (calcium voltage-gated channel auxiliary subunit gamma 1)
- CCDC57 (coiled-coil domain containing 57)
- CCKAR (cholecystokinin A receptor)
- CCPG1 (cell cycle progression 1)
- CCRL2 (C-C motif chemokine receptor like 2)
- CD74 (CD74 molecule)
- CDKL5 (cyclin dependent kinase like 5)
- CLCN7 (Cl-/H+ antiporter 7)
- CLDN17 (claudin 17)
- CLSTN2 (calsyntenin 2)
- CRHR2 (corticotropin releasing hormone receptor 2)
- DMP1 (dentin matrix acidic phosphoprotein 1)
- EBF2 (EBF transcription factor 2)
- EFNA3 (ephrin A3)
- EIF3F (eukaryotic translation initiation factor 3 subunit F)
- ELAVL3 (ELAV like RNA binding protein 3)
- EPHB2 (EPH receptor B2)
- EPHX2 (epoxide hydrolase 2)
- FAM149A (family with sequence similarity 149 member A)
- FBXO41 (F-box protein 41)
- FFAR3 (free fatty acid receptor 3)
- FGF4 (fibroblast growth factor 4)
- FGFR3 (fibroblast growth factor receptor 3)
- FLI1 (Fli-1 proto-oncogene, ETS transcription factor)
- GPM6A (glycoprotein M6A)
- HEG1 (heart development protein with EGF like domains 1)
- HOMER3 (homer scaffold protein 3)
- HPX (hemopexin)
- HUWE1 (HECT, UBA and WWE domain containing E3 ubiquitin protein ligase 1)
- IL11 (interleukin 11)
- IL23A (interleukin 23 subunit alpha)
- IRF2BP1 (interferon regulatory factor 2 binding protein 1)
- KCNAB2 (potassium voltage-gated channel subfamily A regulatory beta subunit 2)
- KIR2DL1 (killer cell immunoglobulin like receptor, two Ig domains and long cytoplasmic tail 1)
- KLK8 (kallikrein related peptidase 8)
- MAPK11 (mitogen-activated protein kinase 11)
- MDM2 (MDM2 proto-oncogene)
- MMP19 (matrix metallopeptidase 19)
- NBL1 (NBL1, DAN family BMP antagonist)
- NF1 (neurofibromin 1)
- NOX1 (NADPH oxidase 1)
- NPHP4 (nephrocystin 4)
- NPTXR (neuronal pentraxin receptor)
- NR1I3 (nuclear receptor subfamily 1 group I member 3)
- OBSL1 (obscurin like cytoskeletal adaptor 1)
- ONECUT2 (one cut homeobox 2)
- OR7E87P (olfactory receptor family 7 subfamily E member 87 pseudogene)
- PDE4DIP (phosphodiesterase 4D interacting protein)
- PGAP4 (post-GPI attachment to proteins GalNAc transferase 4)
- PKD2L1 (polycystin 2 like 1, transient receptor potential cation channel)
- PKNOX2 (PBX/knotted 1 homeobox 2)
- PLXNA2 (plexin A2)
- PNPLA3 (patatin like domain 3, 1-acylglycerol-3-phosphate O-acyltransferase)
- PSG6 (pregnancy specific beta-1-glycoprotein 6)
- PTCH1 (patched 1)
- PTGER3 (prostaglandin E receptor 3)
- PTK7 (protein tyrosine kinase 7 (inactive))
- PTN (pleiotrophin)
- PTPRM (protein tyrosine phosphatase receptor type M)
- RARA (retinoic acid receptor alpha)
- RPH3A (rabphilin 3A)
- RUNX1 (RUNX family transcription factor 1)
- SCN2B (sodium voltage-gated channel beta subunit 2)
- SEMA7A (semaphorin 7A (JohnMiltonHagen blood group))
- SETD1A (SET domain containing 1A, histone lysine methyltransferase)
- SMAD1 (SMAD family member 1)
- SNCA (synuclein alpha)
- SNCAIP (synuclein alpha interacting protein)
- SPOCK2 (SPARC (osteonectin), cwcv and kazal like domains proteoglycan 2)
- SSTR4 (somatostatin receptor 4)
- SYN3 (synapsin III)
- TAOK2 (TAO kinase 2)
- TAPBP (TAP binding protein)
- TMEM63A (transmembrane protein 63A)
- TRA (T cell receptor alpha locus)
- TREM1 (triggering receptor expressed on myeloid cells 1)
- TREM2 (triggering receptor expressed on myeloid cells 2)
- TSHR (thyroid stimulating hormone receptor)
- TSPOAP1 (TSPO associated protein 1)
- TTC38 (tetratricopeptide repeat domain 38)
- UTRN (utrophin)
- VAMP2 (vesicle associated membrane protein 2)
- VDR (vitamin D receptor)
- WWP2 (WW domain containing E3 ubiquitin protein ligase 2)
- YIF1B (Yip1 interacting factor homolog B, membrane trafficking protein)
- ZNF112 (zinc finger protein 112)
- ZNF230 (zinc finger protein 230)
- ZNF358 (zinc finger protein 358)
- ZNF821 (zinc finger protein 821)
- ZSCAN2 (zinc finger and SCAN domain containing 2)

Decreased expression (100):
ACTL8 ADAP2 ADGRE5 ALDOC ARHGDIB ARHGEF17 ARRB1 BCAS1 BCL9 BPHL BTF3P12 CCNL2 CD82 CLN6 CTAGE9 CTDP1 CUL9 CUZD1 DECR2 DENND2B DNM1 DNMT3A DRC8 DUSP2 EIF5A2
EMID1 ENO2 ENTREP1 FBXL15 FBXL7 FKBP5 FOXN2 GFPT2 GMEB1 GPATCH3 H1-3 HOXC10 IFITM1 IFT140 IRF2 LARP6 LIN7A LOC202181 LPXN LRRC61 LZTS3 MAGEA3 MAGEA6 MC1R MED9
MEFV MFSD11 MMP15 MPP2 MTERF4 NBEAL2 NDUFAF7 NT5C PARD6A PHC1 PIGZ PKN1 PNPLA6 POLR1HASP PPP4R3B PRELID3A PRKRIP1 PTPRU RAB3IL1 RASSF8 RFNG RIGI RNF31 SCGB2A2 SERPINE2
SIX1 SKIC2 SLC3A1 SMPD2 SPINK4 TAB1 TAF4B TARP TDRKH TEAD3 TGFB1I1 TLN1 TMEM120B TNFSF9 TNKS2 TPK1 TSSC4 TUT1 USP27X VAV1 VAX2 VPS50 WDR76 ZDHHC24 ZNF767P
